Organism: Homo sapiens
Source: Harmonizome dataset Tahoe Therapeutics Tahoe 100M Perturbation Atlas
Set type: drug perturbation
Association: gene-drug perturbation associations by differential expression of gene following drug perturbation
Measurement: gene expression by RNA-seq

Increased expression (100):
LMO7, DOCK5, VCL, GAPDH, FOXO1, BCL2L1, PALM2AKAP2, ITGA2, MT2A, MBNL1, ITGA6, NDRG1, MACF1, PDLIM5, MSN, DST, LUZP1, PDE4D, CAPRIN2, ASPH, TXNIP, TSC22D1, BCAR3, TBC1D8, EFNA5,
CD55, MYH9, IL1RAPL1, SEPTIN9, CDK6, CD44, HIVEP2, PLAT, PICALM, PALLD, AHNAK, OSMR, RASAL2, MCL1, INTS6, NFAT5, NAB1, ALCAM, BLCAP, SETX, CUL4B, DDAH1, CLIC4, RALY, RIGI,
ATP2B4, CDC42BPA, LRRFIP1, ITPRID2, SLC45A4, GPRC5A, DGKH, DPYD, YBX3, ZC3HAV1, MICAL2, MAML2, SULF1, MYOF, NEK7, ASAP2, ITGA3, SLC38A2, FOXP1, ANO6, IQCJ-SCHIP1, IFIT2, VMP1, IFITM3, EGR1,
ATXN1, FN1, NCEH1, PPP3CA, MBD5, LAMC2, JMJD1C, ASAP1, PARP4, IFI16, EXT1, LNPEP, ATM, AOPEP, MDM2, RIN2, NCOA3, DDX60L, AKAP9, EFNB2, PRELID2, CEMIP, RABGAP1L, BPTF, SERINC3

Decreased expression (100):
TIMP3, PTMA, HSPG2, HSPA5, TRIO, MEF2A, ERO1A, SQLE, NAV2, ANXA1, KIAA1217, PTPRJ, PGK1, MTSS1, GOLGA4, HSP90B1, GNAS, B4GALT5, ARL6IP1, RICTOR, DLG1, ATP1B1, MARCHF6, OGA, ARFGEF2,
KDM3A, ARID4B, PLEC, DPM1, NUP58, GRB10, POLR2A, FSCN1, ABTB2, RLF, ADAMTS16, ITCH, HNRNPU, HELZ, GARS1, CANX, BHLHE40, FTH1, STC1, HSPD1, FUT8, SPAG9, MATR3, RPS8, NAP1L1,
USP3, HSP90AB1, SQSTM1, ABI3BP, ARF1, KRT6A, SCD, TAF1D, RBPJ, CNOT2, DSTN, TRA2A, CLU, NOP58, LAMA5, CDC73, SUCO, ANKRD10, ZMYM2, SLMAP, RPS6, HSP90AA1, FLNA, PDIA3, ANKRD11,
SRP54, USP12, HIBADH, SDCBP, KCMF1, LMAN1, KLF5, HERC3, KDM5B, PDK3, LOC112694756, COG5, G3BP1, DYRK1A, TKT, HSPH1, PPP1CB, TMSB4X, HMGA1, UBE2V1, CSDE1, MAP3K2, GPCPD1, WSB1, NEDD9

Gene set: Bicalutamide_Hs 766T
Bicalutamide perturbation in Hs 766T cell line (Tahoe Therapeutics)
